# White Wbcs Trisomy Unstranded GSE128614 1

Organism: Homo sapiens
Source: Enrichr library RNAseq Automatic GEO Signatures Human
Set type: genes differentially expressed between conditions of a GEO RNA-seq study

Up-regulated or higher (250):
ABCB4, ABTB1, ADAM28, AEBP1, AF131216.1, AFF2, AFF3, AHNAK2, ALS2CL, AMN, ARHGAP17, ARSA, ATG9B, BACH2, BANK1, BASP1, BBS5, BCL11A, BGN, BLK, BLNK, BTG2, C2orf81, C8orf82, CA6,
CACFD1, CACNA1A, CCDC106, CCN2, CD200, CD22, CD24, CD248, CD37, CD40, CD72, CD79A, CD79B, CDH11, CDK14, CEP295NL, CIITA, CLASRP, CLEC17A, CLIP2, CNKSR2, COBLL1, COL12A1, COL1A1, COL1A2,
COL4A1, COL4A2, COL5A2, COL8A1, CORO2B, CPT1C, CREB3L1, CYB561A3, DBNDD1, DDAH1, DDAH2, DDX28, DGAT2, DISP2, DNMT3L, DOCK8-AS1, DPEP3, DPYSL3, DYNC2I2, EDAR, EDIL3, ENAH, EPHB1, EPHB6, EPN1,
ESPNL, EVPL, FADS3, FAT1, FBLN2, FBN1, FCER2, FCHO1, FCHSD2, FCRL2, FLNC, FN1, FOXP4, FUZ, GARRE1, GFOD3P, GNA11, GNG7, GPAT2, GPM6A, GPX1, GPX8, GRAP, GRAPL, GRIK5,
GUCD1, HLA-DMA, HLA-DOA, HLA-DRA, HMGA2, HOXA4, HS3ST1, HVCN1, ICOSLG, IGHD, IGHE, IGHG4, IGHV1-69-2, IGHV5-78, IL4R, IRF8, KCNH2, KCNH8, KLF14, KLHDC8B, KLHL29, KLHL33, KRT17P1, LAMA5, LAMB1,
LAMC1, LOX, LRP5, LRRN3, MAN2C1, MAP1B, MARCKSL1, MEGF6, MRC2, MTMR9LP, MYBPH, N4BP3, NBEA, NCF1B, NCF1C, NCLN, NIBAN3, NIPAL4, NOG, NR2F6, NSUN5P2, NUDT18, NXPH4, OBSCN, OPN3,
ORAI2, OSBPL10, P2RX5, PAX5, PBX3, PCDH7, PDE7B, PLCG2, PLD4, PLEKHG2, PMEPA1, PNPLA2, PODXL2, POLD4, POSTN, POU2AF1, PPP1R16A, PRICKLE1, PRRT4, PRRX1, PTDSS2, PTK7, PTOV1, PTPRK, RAB24,
RABEP2, RASA4, REC8, RELB, REPIN1, RP11-216L13.16, RP11-350O14.18, RP11-384K6.6, RP11-468E2.1, RP5-1187M17.10, RPS6KL1, SAP25, SCN4A, SDK2, SEMA4B, SH2B2, SH3RF3, SIPA1L3, SLC22A31, SLC38A11, SLC48A1, SLC66A2, SLC9A7, SLIT2, SNX29P2,
SOX12, SPATA20, SPDYE11, SPDYE9, SPIB, SPPL2B, STC2, SWAP70, SYNPO, SYVN1, TBC1D27P, TBC1D3L, TCF4, TCL1A, TCL1B, TEAD1, TENM3, TEX22, THBS2, TLE2, TMEM259, TMEM268, TNC, TNFRSF13C, TRABD2A,
TRAF4, TRAJ4, TREML2, TRIP6, TUBB6, TUSC1, USP32P2, VANGL2, VAV2, VPREB3, VSIG10L, VWF, XKRX, YBX3, ZBTB32, ZDHHC19, ZDHHC8, ZNF185, ZNF296, ZNF318, ZNF580, ZNF608, ZNF768, ZNF865, ZSCAN18

Down-regulated or lower (250):
CHODL STK39 GATA6 NCOA7 MRPL39 RORC TM4SF19 DYRK1A SCML4 DENND1B CNOT6L ABRACL USP16 CTAGE4 HEG1 ERGIC2 TRGC1 CERK CRYZ ZBTB38 HPGD RBM18 ATP5PF ERFE NPDC1
PRKAA1 ARAP2 PAG1 FAM169A TMEM50B RP11-419C5.2 BRWD1 IGHV3-66 NAP1L2 MREG BTG3 NT5C3B SLX9 SAMSN1 ZNF600 SYT11 RORA C7 SESN1 B3GNT2 PAXBP1 BEX5 JUN MDK UBXN10
GTF2A1 ADAMTS1 IDO1 CROT RCAN1 CSTB TSHZ1 POGLUT2 RAB8B MIS18A SLAMF8 TEF MRFAP1L1 PSMG1 MGAT4A MSR1 NIBAN1 CYB561 RRP1B TTC16 ACSL6 ZBTB44 GSC ATP2B4 IGKV3D-15
TNIP3 JAKMIP3 TC2N SLC5A3 PRKACB PYHIN1 PTPRM DPYSL4 CDYL2 GPR15 SERF1B GPRIN3 PRSS16 GFI1 KCNK5 THUMPD1 MAL2 ARHGEF3 NBL1 DNAJB14 TVP23C-CDRT4 MC1R TNIK PCSK1N KLRG1
TRDV2 RRP1 RPS6KA3 PRMT2 RAB6A PI4K2B SEPTIN8 SUMO3 SLC7A5 PTCH1 CADM1 CDC27 ENPP4 SPTY2D1 COL6A2 OSBPL8 APOBEC3H TSEN15 ARL14EP TRAPPC10 LAMA2 NR1D2 FRMPD3 UTP23 PIK3R1
CDK17 PDZD8 USP25 CHAC2 CH507-9B2.9 UBE2G2 SYNM RECQL NUAK1 HSPA13 EMB CLDND1 U2AF1 NRN1 RRM1 CLIC5 TMX4 DKK3 PTPN22 NPM2 AP5M1 ADM5 NTPCR HSD3B2 POGLUT3
PAM TTC3 PKNOX1 KIR2DS4 ASNSD1 IFNAR2 NCALD GRM2 ADARB1 FAM13B PIGP CHKB-CPT1B GABPA CCR5 HKDC1 CRYZL1 CDH4 LAX1 ATL3 RP4-613B23.5 ZNF266 LTN1 CREB3L3 CYB5B EIF1AX
EXOC5 NEUROG3 VXN NEK7 COQ10B CYP11B1 TBCD CTD-2021K4.1 AMOT HMGN1 XBP1 FBXO32 KLF12 VWDE AGAP1 TIPARP CXCR3 SON DNAJC6 MAP9 CYP17A1 PRR5L DYNLT3 IGHJ4 GART
VPS26C PNMA8B CD226 WASHC1 JMY SLC37A1 SOD1 CFAP410 CXCR6 KIR2DS1 ZNF468 CBLB GPR171 DENND6A AP000304.12 GREM2 BZW1 ATAD1 IGLV8-61 CYP11A1 SLC4A7 CHN1 GOLGA4 PHACTR2 UBASH3A
GZMK NAA50 MORC3 B4GALNT4 CPT1B SCP2 CFAP298 YIPF5 MIER1 UHMK1 KIAA1671 GFPT1 TFCP2L1 ZNF770 TRGV9 SP4 ATP5PO ADRB2 UBE2Q2 GBP5 OSBPL3 HEMK2 AGL POFUT2 C21orf91

Study: GSE128614
